# BRD-K78431006_crizotinib_MDAMB231_24_h_1.11_um

Organism: Homo sapiens
Source: Harmonizome dataset LINCS L1000 CMAP Signatures of Differentially Expressed Genes for Small Molecules
Set type: small molecule perturbation
Association: gene-small molecule associations by differential expression of gene following small molecule perturbation
Measurement: gene expression by L1000 assay

Increased expression (16):
PBXIP1, SAT1, PEG10, CLU, TRPS1, RBKS, MAP7, TSC22D3, RARRES1, TXNIP, ORAI3, LEF1, NUPR1, RGS2, MMP7, GCLC

Decreased expression (6):
- 1060P11.3
- CRISP3 (cysteine rich secretory protein 3)
- DHRS2 (dehydrogenase/reductase 2)
- DTL (denticleless E3 ubiquitin protein ligase adapter)
- KIF14 (kinesin family member 14)
- TPR (translocated promoter region, nuclear basket protein)
